Set: CPC004 A375 6H-vorinostat-10.0
Species: Homo sapiens
Database: Enrichr library LINCS L1000 Chem Pert
Set type: genes differentially expressed after treatment with a drug or compound
Resource: https://clue.io/

Up-regulated or higher (98):
- ABR (ABR activator of RhoGEF and GTPase)
- ADCK2 (aarF domain containing kinase 2)
- ADRA1A (adrenoceptor alpha 1A)
- AK2 (adenylate kinase 2)
- AKAP8L (A-kinase anchoring protein 8 like)
- ALDH7A1 (aldehyde dehydrogenase 7 family member A1)
- ALMS1 (ALMS1 centrosome and basal body associated protein)
- ANGEL2 (angel homolog 2)
- ANGPTL2 (angiopoietin like 2)
- ANGPTL4 (angiopoietin like 4)
- APEH (acylaminoacyl-peptide hydrolase)
- APOE (apolipoprotein E)
- ARHGAP28 (Rho GTPase activating protein 28)
- ARHGAP29 (Rho GTPase activating protein 29)
- ASB8 (ankyrin repeat and SOCS box containing 8)
- ASCC3 (activating signal cointegrator 1 complex subunit 3)
- ATP6V0A2 (ATPase H+ transporting V0 subunit a2)
- ATP6V0E1 (ATPase H+ transporting V0 subunit e1)
- ATP6V1F (ATPase H+ transporting V1 subunit F)
- AURKA (aurora kinase A)
- BATF (basic leucine zipper ATF-like transcription factor)
- BCL7B (BAF chromatin remodeling complex subunit BCL7B)
- BHMT2 (betaine--homocysteine S-methyltransferase 2)
- BNIP3 (BCL2 interacting protein 3)
- BTF3P11 (basic transcription factor 3 pseudogene 11)
- BZW1 (basic leucine zipper and W2 domains 1)
- C10orf95 (chromosome 10 open reading frame 95)
- C6orf62 (chromosome 6 open reading frame 62)
- CA12 (carbonic anhydrase 12)
- CA5BP1 (carbonic anhydrase 5B pseudogene 1)
- CACNA1D (calcium voltage-gated channel subunit alpha1 D)
- CALCRL (calcitonin receptor like receptor)
- CAPN9 (calpain 9)
- CCDC144A (coiled-coil domain containing 144A)
- CCNA1 (cyclin A1)
- CCNA2 (cyclin A2)
- CD8B (CD8 subunit beta)
- CDK13 (cyclin dependent kinase 13)
- CDKN2A (cyclin dependent kinase inhibitor 2A)
- CDO1 (cysteine dioxygenase type 1)
- CEBPD (CCAAT enhancer binding protein delta)
- CEP290 (centrosomal protein 290)
- CGREF1 (cell growth regulator with EF-hand domain 1)
- CIZ1 (CDKN1A interacting zinc finger protein 1)
- CMPK1 (cytidine/uridine monophosphate kinase 1)
- COL18A1 (collagen type XVIII alpha 1 chain)
- COPS8 (COP9 signalosome subunit 8)
- CPNE3 (copine 3)
- CREBL2 (cAMP responsive element binding protein like 2)
- CREG1 (cellular repressor of E1A stimulated genes 1)
- CRH (corticotropin releasing hormone)
- DAG1 (dystroglycan 1)
- DDX42 (DEAD-box helicase 42)
- DENR (density regulated re-initiation and release factor)
- DICER1 (dicer 1, ribonuclease III)
- DKK3 (dickkopf Wnt signaling pathway inhibitor 3)
- DNAH3 (dynein axonemal heavy chain 3)
- DSG2 (desmoglein 2)
- DST (dystonin)
- DUSP22 (dual specificity phosphatase 22)
- ELK1 (ETS transcription factor ELK1)
- EPHA3 (EPH receptor A3)
- ERG (ETS transcription factor ERG)
- FBXL12 (F-box and leucine rich repeat protein 12)
- GADD45A (growth arrest and DNA damage inducible alpha)
- GBE1 (1,4-alpha-glucan branching enzyme 1)
- GRK6 (G protein-coupled receptor kinase 6)
- H2AX (H2A.X variant histone)
- IGF2R (insulin like growth factor 2 receptor)
- IL16 (interleukin 16)
- IL17RC (interleukin 17 receptor C)
- ITGB3 (integrin subunit beta 3)
- ITPK1 (inositol-tetrakisphosphate 1-kinase)
- KIR3DL1 (killer cell immunoglobulin like receptor, three Ig domains and long cytoplasmic tail 1)
- LEPR (leptin receptor)
- MAP3K4 (mitogen-activated protein kinase kinase kinase 4)
- MCOLN1 (mucolipin TRP cation channel 1)
- NAXD (NAD(P)HX dehydratase)
- NEUROG3 (neurogenin 3)
- NOLC1 (nucleolar and coiled-body phosphoprotein 1)
- NR0B1 (nuclear receptor subfamily 0 group B member 1)
- NR0B2 (nuclear receptor subfamily 0 group B member 2)
- NR2F6 (nuclear receptor subfamily 2 group F member 6)
- NR3C1 (nuclear receptor subfamily 3 group C member 1)
- PKP3 (plakophilin 3)
- PLS1 (plastin 1)
- PLXND1 (plexin D1)
- PMPCA (peptidase, mitochondrial processing subunit alpha)
- PNLIPRP2 (pancreatic lipase related protein 2 (gene/pseudogene))
- PRY (PTPN13 like Y-linked)
- RARB (retinoic acid receptor beta)
- RETREG2 (reticulophagy regulator family member 2)
- REX1BD (required for excision 1-B domain containing)
- SLC25A4 (solute carrier family 25 member 4)
- ST3GAL6 (ST3 beta-galactoside alpha-2,3-sialyltransferase 6)
- TCP11L1 (t-complex 11 like 1)
- TRIM2 (tripartite motif containing 2)
- WASHC3 (WASH complex subunit 3)

Down-regulated or lower (48):
ABCG1 ACYP2 ADRB3 AGK APC2 ARHGAP25 BCR CCHCR1 CDC14A CHL1 CISD1 CSPG5 CYP2A7P1 DDX3X DIAPH1 DMAC2L FHL2 GAPDH GRB10 H3C8 HLA-DMA HS3ST1 LINC01565 LMO4 LPGAT1
MAPKAPK2 METRN MPP3 MSH6 OXA1L PCM1 PRR15L PTGDR PTPN1 RECK RFX5 RUVBL1 S100A13 SESN1 SH3BP5 TMCO1 TMEM109 WDR83OS ZNF395 ZNF821 ZNF83 ZWILCH ZXDC
